# SF1 (DataSet_01_271)

Organism: Homo sapiens
Source: KnockTF
Method: differential expression after knockdown or knockout of a transcription factor or cofactor; direction is not given

Most changed genes, in the source's order (500):
UMODL1-AS1, DUSP9, STAR, APBA3, MCHR2, DCHS2, KLHL14, IGFBP1, GTF2A1, TMF1, SAPCD1, NRXN1, EVI2A, C10orf71, NR5A1, ACO2, SHMT1, CYP11A1, CILP, KLHDC8A, SPRR2A, MIR1-1HG, CEMP1, SERPINA5, OR2T6,
CUX2, GPAT3, SLC40A1, THBS3, SGCD, RNASE12, SPMAP2, NOX5, SUN3, PITPNM3, SPRR2B, CLSTN3, AMHR2, GABRG1, FLJ44511, XKR5, RBP5, G6PC2, APOL5, NIPAL4, DOC2GP, PMCHL1, HSPB3, LOC127841, AQP11,
MGC16275, GAL3ST2, KRTAP4-9, RNASE1, DEFB4A, CATSPER1, SLC7A2, LOC440704, HLF, KRT32, TIGD7, SCG3, CACNG3, ALKAL2, LRRC8B, LRIT2, LOC100129858, MAPK3, MFHAS1, IRF4, DUOX1, HEYL, LOC144486, KISS1R, CA5A,
DST, TRIML2, CTSZ, DNAJC5G, LOC148824, IL17C, GP5, CST2, CHI3L2, S1PR4, CYP2F1, MMP3, EGR2, PHKG1, MS4A6E, OR2T8, AMER2, GAPDHS, PALMD, PIWIL3, LDB2, NEFH, ZNF750, COBLL1, KRT76,
CNGA1, TMEM217, SLED1, CBY3, CHI3L1, GNRHR, CD1E, PYY, FOXI1, PXDNL, LINC01548, CEACAM6, RETREG1, LINC00905, LINC02167, BANF2, WIPF3, KCNU1, OTX2, LOC150197, SNORD18A, NEURL3, RIN2, AHSG, PRND,
RHBDL3, SCNN1A, AVPR1A, AQP3, HTR1B, GP2, CNIH2, APLNR, FREM2, FAM153B, RPL31P11, ANGPTL5, IGFBP3, ASB9P1, GPA33, LCN12, LINC00593, OXTR, RRAD, NKD1, B3GNT4, POU3F2, SKOR1, DHRS7C, OTOR,
ATF6B, SFRP1, LAD1, SLC9A3, GYS2, LOC100294145, MYO7B, ACSM2B, GRAMD1B, TMEM139, FAM20A, COL6A5, GPR180, ZC3H7B, FAM9B, EFNA5, H1-5, SIDT1, VRTN, CLEC4E, ENDOU, LOC154449, RTL9, RNFT2, RAB27B,
SAMD15, PBX2, GRAMD2A, RFX6, KCTD12, ANKK1, PLCXD3, KCNG1, TC2N, PCDHA1, NXPE2, CHRNG, LECT2, ZXDC, TSPAN8, CAPN11, KCNV2, CFAP90, HYMAI, TNPO2, STYK1, HSP90AB4P, KRTAP24-1, CCL26, CXCL5,
HOXA4, GPLD1, MAGEA9, KCNH8, GLOD5, LGR4, LRRC17, NEUROG2, LOC100288524, TLDC2, LAMP3, CXCL11, ZFP37, ZIC1, SNORD56B, LPL, GUCY1B2, NOD2, SOCS6, CYP2C18, B3GNT6, PPP1R2C, TEKTL1, CFTR, TSPAN2,
IL18BP, TRIM31, ZNF732, TAS2R16, AQP6, TMEM270, PNOC, NAT16, ZNF829, PEX5L, KRTAP12-2, CALCR, TSPAN4, MACF1, TRHR, CLDN16, FDCSP, GLYATL3, SNORD64, ANKRD1, LINC00526, SLC23A2, SNORD1C, ATP10A, LINC01559,
CALR3, C11orf87, ATP4B, NDST1, NPY4R, LANCL2, STX19, PCED1B, FGF12, PSKH1, FETUB, ZNF831, TRPM8, ADCY8, GPR32, PGAM5, CACNA1F, SLC5A9, PITPNM1, SEPTIN1, UBE2E1, TIPE3, TEX14, KCNK12, LILRB1,
POLB, SLC4A10, PAX5, DLG4, ETV3L, FAM110C, LRRIQ1, ARPP21, SLC6A12, SERPINA3, CAPN3, TACR1, PPP1R2B, INE2, CFAP141, CPLX4, GLRA3, CBY2, KDM4E, CRTAM, ATOH1, FGD4, DGKG, MGP, LINC03040,
CNBD1, NEUROD4, IDI2-AS1, ITLN1, LRRC25, SYTL2, TRIM40, VCAM1, BSX, LTB4R, SYPL2, NOSTRIN, SNORD67, COX6B1, OR8G1, RAB38, FRG2B, LOC286135, OTC, SYNE4, ZNF597, ADAM15, INSC, TBC1D28, HNF4A,
NEUROD6, TRIM24, NXN, SCTR, CYP26B1, SIPA1L2, MYL1, BCO2, CALHM1, SNORD73A, ADAMDEC1, CCL3L3, OR1I1, PLEKHA6, MMP8, ATP2C2, LINC01565, GBF1, DEFB135, MGAT4A, DYRK2, ADGRF3, ZBTB49, LRAT, LMOD2,
TP53AIP1, DISP3, SPRR2D, CFAP69, SNORD12, PTPRN2, FLJ41941, AADAC, LPXN, LEFTY2, RRN3P2, TBXAS1, PMP2, ZNF781, ADGRD2, C5AR1, BMS1P4, SMIM21, ANKZF1, LHX6, COL15A1, IGDCC3, TEKTIP1, HOXB6, OR2F2,
DLX4, NANOS2, LOC344595, HOXC13, TNP1, NKX2-1, PTCHD3, KLK4, KRTAP1-5, LMX1A, SNORD113-6, PTGDR, CLEC5A, PIP5K1P1, ARL14, DAB2IP, TNNT2, FOLR2, RNF157, CCT5, KCNJ3, LOC148145, IL33, ZNF354C, TRIL,
FYB1, RNASE13, LCE5A, SNORD22, SH3GL3, UHRF1, SEPTIN4, SEMA6A, MTTP, CACNG7, SPC25, UBL4B, VSNL1, PLIN5, DEFA10P, RCAN2, GLCCI1, MSX2, GPR157, RNASE11, BEGAIN, NKAIN1, CYP26A1, PLCD4, VIPR1,
LOC646999, ACTC1, INSYN2A, CD200R1, FPR3, EDN1, RALGDS, CCDC185, RCSD1, ITLN2, H3C4, TMEM72, ASB8, AP1B1, SUPT20HL2, LOC146336, CD22, COX6A2, DAPK2, IQCJ, CCL3, CA1, IQCF2, STAB2, FNDC11,
LOC347411, LOC729080, GDPD1, RPL23AP64, MYH16, ACSM4, PSKH2, LOC284578, SLC6A20, RASD1, TSHR, OIT3, IRF5, AP3S2, LINC02909, LOC100130894, COL21A1, TNFRSF11A, SNORA3A, CAPZA3, DHRS9, FCGR2C, HRH4, ZFAT-AS1, ZBTB12,
PLAC4, HAS1, TMED9, NPTX1, C1QTNF8, CDK18, ACRBP, DENND6B, MYO15A, RAB9B, SYBU, LDHC, HCCAT5, FHOD3, TMEM81, P3H2, CA3, ZNF428, NGFR, BUB1B, TLX3, CTSG, SOWAHB, SLC22A11, CFAP46
